# CRCGN014_HEPG2_24H:P24

Organism: Homo sapiens
Source: Harmonizome dataset Carcinogenome Chemical Perturbation Carcinogenicity Signatures
Set type: small molecule perturbation
Association: gene-small molecule perturbation associations by differential expression of gene following small molecule perturbation
Measurement: gene expression by L1000 assay

withaferin-a 2.5 um perturbation at 24 h in HEPG2 (Carcinogenome)

Increased expression (354):
KLHL21, MCOLN1, ABHD4, HMOX1, H2BC12, P4HA2, TIMP2, FOSL1, TXNRD1, BIRC2, HSPA1A, FOXO4, DNAJB2, KDM3A, YTHDF1, TXNL4B, EAPP, FHL2, NPC1, CBR1, ADI1, BLCAP, RNMT, RRAGA, RNASE7,
DNM1L, CAB39, USP6NL, FRS2, CARMIL1, FASTKD5, SQSTM1, LCN2, GOLT1B, DUSP14, GNAI1, KEAP1, CEMIP2, UBQLN2, BAG3, ALAS1, PSMD2, TERF2IP, TIPARP, PRKCD, GTF2E2, INPP4B, CDPF1, DNTTIP2, TSC22D3,
CIAO3, RRAGC, CNPY3, H2BC21, NOTCH1, RIOK3, KCTD5, TEX10, HSPA1B, CDK7, GPATCH3, WDR47, PPP2R5E, TRAK2, IGF1R, IST1, CCL2, ATP1B1, YPEL5, RAB11FIP1, GTF2B, MAP1LC3B, GADD45B, MMAB, UBE2A,
GNAI2, OSGIN1, RALB, BTG1, IGHMBP2, SLC3A2, SDF2, NCOA3, CXCL2, PSMD9, ATP6V0D1, GNPDA1, ATG101, SMG8, ABI1, ZNF646, STX3, GFPT1, ROM1, PTPN1, ARL4C, MTCH1, DNAJB4, ARL8B, PLEKHO2,
TBPL1, ECD, SLC4A1AP, MICALL1, RNF114, FBXO7, CCND3, ANKRD12, TBC1D15, HSPBAP1, BNIP3L, TP53BP2, SPSB1, CYTH1, IGF2BP2, TCF15, PGRMC1, OSER1, DYNC1LI2, TBCC, GRN, EMC3, RMC1, DOHH, MAP7D1,
MALT1, SYNE2, HERC6, RTF2, YAP1, RNF113A, CREG1, TMEM127, ID2, TM9SF2, GCLM, TMEM50A, H2AC6, C6orf89, BRF2, LGMN, LHFPL2, TSC22D4, RAB5IF, SLC30A1, HCCS, CD55, USP3, NRBP1, FICD,
PPP1R15A, PLEKHB2, SLC36A1, KCNK1, MAFG, ZNF212, BRD2, GNA11, TRAFD1, PPM1D, CDKN2B, ANO10, MVP, ASDURF, ABCF3, MAD2L1BP, ANKRD1, RIPK1, TUFT1, BBC3, MICB, TNFRSF10D, HTATIP2, ADM, CTSL,
PTPN2, PRDM4, AP1G1, BEST1, RRAS2, ELF4, FURIN, HINFP, MLLT11, IGFALS, SOWAHC, TRIM38, GRB2, ATP6V1E1, STIP1, CCP110, CDK11A, SNAP23, DDX52, EEIG1, HSPH1, RTN4, ZNF292, RAB9A, RESF1,
MYT1, RND3, SLC15A3, ZBTB43, DNAJA1, CABP2, DIPK1A, SNIP1, GDI2, GADD45A, TATDN2, MOSPD1, FOXO3, AIM2, RAB21, UFD1, SPI1, BBX, SIRT7, SERTAD2, ABL1, CORO1C, SECISBP2L, TMEM109, NPC2,
NFE2L1, KRT14, UBXN7, CLPX, UNC93B1, OBP2B, MED17, MXI1, PLEKHM2, DAPK3, WASF3, ZNF394, LAP3, CLTC, SNAPC2, LRP12, UAP1L1, NFKBIL1, KDM2A, CGRRF1, SAA2, MYOG, H2BC9, PPP2R5A, FAM13B,
FEM1C, H2BC4, RUNX1, ALKBH1, IL11, ATP6V0C, SMAD3, CASK, SNRNP35, UBN1, ARHGAP12, CLN3, EVI2B, SPTLC2, SNAPC1, DCAF6, GTF2H1, LSM1, CTNS, HOXA5, SMIM29, BPGM, SLC61A1, ISCA1, RNF34,
HPS5, SLC7A7, APBB1, PIK3R3, P4HA1, YY1AP1, HEXIM1, SEPHS2, HSPB1, MPZL1, SLC25A44, PEA15, OGFR, AMN, AARS1, GPC1, TUT7, DAZAP2, ZBTB11, CYP11B2, TBK1, KDM5A, SYNRG, PELO, LOC128125814,
PMCH, WAC, MAP3K14, DSE, TRAPPC3, EIF4A3, TXNL1, VAMP3, PTGES3, CSF1R, UBE2Q1, REEP5, COA7, NUP58, ZNG1A, TRIP12, STK38, DYNC1LI1, CEBPD, TMBIM1, CCNL1, RB1CC1, ZDHHC7, BARX1, KLHL25,
THUMPD1, SH3GLB1, ABHD5, BLTP3B, MBD4, CEBPB, PELI1, RPP38, GGNBP2, BPTF, CACNA2D3, ZNF227, SLC35A1, SAMD9, SUCO, FGD6, LASP1, CREBBP, R3HCC1L, FZD7, MKRN1, RSRC2, TNFRSF13B, ATP6V1B2, RBBP5,
GP9, RABEP2, KANSL2, RNF25

Decreased expression (343):
PCCB, TIMM9, SLC5A6, B4GAT1, INTS3, C2CD5, COG2, ETFB, CD320, SLC35F2, TRAP1, UBE3C, PLS1, PLCB3, PCBD1, CDC20, COG7, MELK, PECR, RPIA, GLOD4, HMGA2, POLR2I, MRPS16, AKR7A2,
DECR1, AGL, TOP2A, GNAS, LBR, STUB1, STAP2, CNDP2, TSPAN4, PYCR1, ENOPH1, NISCH, STK25, PAFAH1B3, FGFR4, DPH2, TARBP1, ACAA1, NNT, GALE, LDHD, CCNA2, NIPSNAP1, CDK4, HADH,
DDB2, PGM1, NENF, MRPL19, MYLK, HEATR1, PSRC1, CRELD2, IARS2, BUB1B, FIS1, DSG2, NDUFA3, ASCC3, RUVBL1, ACOD1, C5, ERBB2, MRPL12, PDHB, SLC37A4, CDK1, NHP2, TRIP13, KIF4A,
LSM6, MYBL2, FOXM1, CHMP6, NT5DC2, COG4, TCTN3, ZMYM3, PSME2, AURKB, MCM3, NUP85, TCERG1, HYOU1, ZDHHC6, NEK4, SUCLA2, PSME1, MTHFD1, PYGL, RSU1, NDUFA7, PXMP2, MSH5, PSMG1,
TMED10, DNAAF5, CHMP4B, MTA1, AKAP8, UGGT2, ERBB3, STX8, TSEN2, LRIG1, ACY1, KIF15, NDUFAF3, UBE2C, GINS1, PRR3, NIT1, APEH, CUEDC2, NCAPG2, CYFIP2, ASF1B, COL6A3, ZNF692, MYL6B,
HEBP1, BLMH, PFAS, NPM3, MAD2L1, RAD54L, MANSC1, F7, TERT, KLHDC4, PIP4K2B, DNMT1, TBC1D16, DENND2D, AMT, BCS1L, BAX, BBS1, ELP5, TIMELESS, DAPL1, DNMT3A, TIMM17B, QTRT1, ERO1A,
SLC25A10, NDUFB11, RUVBL2, DMAC2L, FLRT1, ARID5B, SCARB1, MRPS2, RBM15B, ECH1, MXRA5, SKIC8, MTG1, PCP4, NDUFA13, GCDH, ACADM, KIF18B, MYCBP, POLE, WWOX, NUP93, MST1R, PDZRN3, POMGNT1,
KIF11, YBX2, ALG6, NPY5R, COMMD10, SNRPA, CRYL1, NKX2-2, PLK1, NHLRC2, UQCR11, CTPS1, BLOC1S1, CEP55, CNN1, MAN2B2, POLD1, PAICS, MTERF3, LMNB1, A1CF, TROAP, TCEAL4, BZW2, FOCAD,
AHCY, GAA, R3HDM2, NCAPD2, NCAPH, NFIL3, ATP5ME, HACD1, TRMT11, NUDCD3, E2F5, SCCPDH, CRTAP, NLRP4, ACOX2, ISOC2, RABL3, STMN1, GFUS, HEMK1, ESD, MXD3, PGAP2, MACROD1, LRBA,
NARS2, ZNF318, STXBP2, ZNF83, SERPINA10, CD99, IFRD2, TNFRSF21, PIGK, CTBP1, MECR, COL1A2, TXNRD3, RAP1GAP2, MYO5C, MAPK9, SPDEF, MGMT, GYG2, ACP6, DCK, TDP1, EXOSC8, DYNC2I1, KCTD11,
NCOR1, COPS7B, ELAC2, FAIM, HMMR, TPM1, RFC3, SPDL1, ADO, GLT8D1, MIS18A, ZNF239, CARS2, MSRB2, ACTA2, NSD1, TFB1M, GOT2, STAU2, HSD17B10, DHFR, PPP3CB, TFDP1, TLE2, ACVR2B,
MTMR11, CHD3, NDUFB8, RGL2, CPSF4, PNKP, CBR4, ATP5F1D, CAND2, DUS1L, DOCK1, GTF3A, COQ9, VPS51, CACNB2, SERPINA7, ATP7B, PDIA4, PCCA, SLC25A11, PHC1, SOAT2, CHEK2, UQCRQ, PIGN,
AGAP1, POLE2, IMPDH2, NSMCE4A, PRDM5, SLC29A2, NDUFB6, PRPF8, ALDH5A1, MAGED4B, MYG1, TUBG1, PCYOX1L, EBNA1BP2, TTLL1, CDCA8, AUH, FARP1, SMARCC2, ALDH6A1, SERPINA6, USP11, RPA3, NUDT15, PPIH,
ATXN10, PPA2, FBXO5, ADH6, ZNF260, MKS1, RNF130, COA3, MRPL57, PCK2, ASGR1, SPG11, PACS2, SEMA4A, APOH, ISOC1, PGAM4, ATP5MF
